mexiletine-3862
Homo sapiens, Harmonizome dataset CMAP Signatures of Differentially Expressed Genes for Small Molecules

Set type: small molecule perturbation
Association: gene-small molecule associations by differential expression of gene following small molecule perturbation
Measurement: gene expression by microarray

Increased expression (100):
SLC17A2 SLC16A4 KMT2A ZBTB43 EIF4EBP2 ESR1 PSAT1 MCTP1 SLC12A4 ZER1 DIXDC1 SP1 TBC1D8 WDR55 CBX2 ARHGAP35 HTATSF1 HFE NOP16 COPA TADA2A PLA2G6 SLC13A3 USP34 MAPRE3
HIPK2 FAM120C CASP8 ERCC2 SFI1 TMEM259 RCAN3 GLYR1 PLEKHF1 GPR137 XCR1 PAPPA2 WNT10B DIO2 DSC2 SOX4 DNAJC3 DST CPSF1 COL1A1 ZFP64 FLOT1 GSN CEP295 DAPK3
TMT1A LSS GPRIN2 RNF6 DICER1 PRKD1 CAMKK2 SLCO1C1 CNN1 MRPL41 TYRO3 CNTFR ATP7A ST6GAL1 APOC1 FOSL2 ZNF384 HOXB5 SLC16A3 AGFG2 ITPR2 FKRP SIRT4 RXRB ARTN
MON2 NAB2 RLN1 TGM2 NEAT1 TM6SF1 LOXL2 PLCH1 EPB41L4A ZNF324 DAO MTMR8 RB1 GPER1 IL17RC PLEKHH3 SULT4A1 LMAN1 A4GALT ASPN CYP4F12 TNFRSF25 FN1 CXCR4 MCL1

Decreased expression (97):
ACTL8 ADAP2 ADCY7 AGMAT AKR1B1 AKR1C2 AMH AMPD1 ANKRD2 BIRC7 BTBD8 C8ORF60 CCDC88C CCDC9 CD80 CD8A CEACAM4 CHST8 CLBA1 CLN6 CLSPN CNR2 CORO7 CRY2 CTNNB1
CUL9 DNAJA4 EFNA3 EMID1 ENOX1 ERCC5 FAM76A FGF4 FLJ22184 FOXN2 H1-3 HEY2 HSD17B14 IFNA14 IFT140 IFT54 IGFBP6 IL12RB1 IL1RAPL2 IMPDH1 INPP1 LHX6 LIME1 LOXL3 MATK
MFAP2 MTA2 NEK11 NOS1AP NPPA NPTX1 OSGIN1 P3H4 PITX1 PLCB3 PLSCR4 PP14571 PPP2R3B PTPRE RAB33B RAB36 RAB40C RGS19 RNF125 RNF141 RPL10L SCGB2A2 SIPA1 SLC35C1 SLCO2A1
SMIM14 SPACA9 SSR3 STAG3L4 STON1 STRA6 TBC1D2 TCP10L3 TRAF6 TRAIP TRPV6 TSPYL2 TUBA4B TUBG2 XAB2 YY2 ZFP37 ZNF358 ZNF516 ZNF532 ZNF639 ZNF76
